Tranilast_SW 900
Homo sapiens, Harmonizome dataset Tahoe Therapeutics Tahoe 100M Perturbation Atlas

Tranilast perturbation in SW 900 cell line (Tahoe Therapeutics)

Set type: drug perturbation
Association: gene-drug perturbation associations by differential expression of gene following drug perturbation
Measurement: gene expression by RNA-seq

Increased expression (100):
- HIF1A (hypoxia inducible factor 1 subunit alpha)
- NAMPT (nicotinamide phosphoribosyltransferase)
- MAP4K4 (mitogen-activated protein kinase kinase kinase kinase 4)
- WAC (WW domain containing adaptor with coiled-coil)
- UBR5 (ubiquitin protein ligase E3 component n-recognin 5)
- PTK2 (protein tyrosine kinase 2)
- DHX15 (DEAH-box helicase 15)
- SUCO (SUN domain containing ossification factor)
- NUP58 (nucleoporin 58)
- GPCPD1 (glycerophosphocholine phosphodiesterase 1)
- SPTBN1 (spectrin beta, non-erythrocytic 1)
- MYH9 (myosin heavy chain 9)
- HIVEP2 (HIVEP zinc finger 2)
- LCOR (ligand dependent nuclear receptor corepressor)
- ETNK1 (ethanolamine kinase 1)
- QKI (QKI, KH domain containing RNA binding)
- IL6ST (interleukin 6 cytokine family signal transducer)
- RUNX2 (RUNX family transcription factor 2)
- TFG (trafficking from ER to golgi regulator)
- NEK7 (NIMA related kinase 7)
- ZFAND3 (zinc finger AN1-type containing 3)
- FNDC3B (fibronectin type III domain containing 3B)
- CDC73 (cell division cycle 73)
- PPP2R2A (protein phosphatase 2 regulatory subunit Balpha)
- SMAD3 (SMAD family member 3)
- FHIP1A (FHF complex subunit HOOK interacting protein 1A)
- KDM6A (lysine demethylase 6A)
- UBA6 (ubiquitin like modifier activating enzyme 6)
- RAB8B (RAB8B, member RAS oncogene family)
- PICALM (phosphatidylinositol binding clathrin assembly protein)
- WDR26 (WD repeat domain 26)
- NRIP1 (nuclear receptor interacting protein 1)
- USP12 (ubiquitin specific peptidase 12)
- TRIP12 (thyroid hormone receptor interactor 12)
- PUM2 (pumilio RNA binding family member 2)
- ADAM9 (ADAM metallopeptidase domain 9)
- ATP13A3 (ATPase 13A3)
- ACSL3 (acyl-CoA synthetase long chain family member 3)
- SS18 (SS18 subunit of BAF chromatin remodeling complex)
- SOD2 (superoxide dismutase 2)
- OGA (O-GlcNAcase)
- EPS8 (EGFR pathway substrate 8, signaling adaptor)
- CORO1C (coronin 1C)
- EWSR1 (EWS RNA binding protein 1)
- GPC6 (glypican 6)
- GLS2 (glutaminase 2)
- FAT1 (FAT atypical cadherin 1)
- COG5 (component of oligomeric golgi complex 5)
- FOXJ3 (forkhead box J3)
- PSME4 (proteasome activator subunit 4)
- ACTR3 (actin related protein 3)
- SSBP2 (single stranded DNA binding protein 2)
- CNOT4 (CCR4-NOT transcription complex subunit 4)
- ARHGEF12 (Rho guanine nucleotide exchange factor 12)
- UBQLN1 (ubiquilin 1)
- TM9SF3 (transmembrane 9 superfamily member 3)
- PSMD14 (proteasome 26S subunit, non-ATPase 14)
- B4GALT5 (beta-1,4-galactosyltransferase 5)
- EREG (epiregulin)
- NFKB1 (nuclear factor kappa B subunit 1)
- RHEB (Ras homolog, mTORC1 binding)
- RYBP (RING1 and YY1 binding protein)
- HS2ST1 (heparan sulfate 2-O-sulfotransferase 1)
- CCNL1 (cyclin L1)
- CUL3 (cullin 3)
- SPRED2 (sprouty related EVH1 domain containing 2)
- HNRNPM (heterogeneous nuclear ribonucleoprotein M)
- HELZ (helicase with zinc finger)
- UBE2E3 (ubiquitin conjugating enzyme E2 E3)
- TENT2 (terminal nucleotidyltransferase 2)
- YWHAG (tyrosine 3-monooxygenase/tryptophan 5-monooxygenase activation protein gamma)
- YAP1 (Yes1 associated transcriptional regulator)
- STT3B (STT3 oligosaccharyltransferase complex catalytic subunit B)
- HYCC1 (hyccin PI4KA lipid kinase complex subunit 1)
- DHX9 (DExH-box helicase 9)
- WDR43 (WD repeat domain 43)
- FRYL (FRY like transcription coactivator)
- LRRFIP2 (LRR binding FLII interacting protein 2)
- ZFAND6 (zinc finger AN1-type containing 6)
- OTUD7B (OTU deubiquitinase 7B)
- CDK17 (cyclin dependent kinase 17)
- USP9X (ubiquitin specific peptidase 9 X-linked)
- ERBIN (erbb2 interacting protein)
- OLA1 (Obg like ATPase 1)
- HUWE1 (HECT, UBA and WWE domain containing E3 ubiquitin protein ligase 1)
- FOXO3 (forkhead box O3)
- MTMR3 (myotubularin related protein 3)
- ADAM17 (ADAM metallopeptidase domain 17)
- DYRK1A (dual specificity tyrosine phosphorylation regulated kinase 1A)
- ADD3 (adducin 3)
- MARCHF6 (membrane associated ring-CH-type finger 6)
- ZNF292 (zinc finger protein 292)
- CD109 (CD109 molecule)
- STK24 (serine/threonine kinase 24)
- SLC20A1 (solute carrier family 20 member 1)
- SPRED1 (sprouty related EVH1 domain containing 1)
- TNIP1 (TNFAIP3 interacting protein 1)
- MYO1B (myosin IB)
- SREK1 (splicing regulatory glutamic acid and lysine rich protein 1)
- MB21D2 (Mab-21 domain containing 2)

Decreased expression (100):
GAPDH, HSP90B1, PTMA, FN1, MT2A, CYP1B1, TMSB10, HMGA2, VIM, HLA-B, HSPA5, NRG1, CANX, SQSTM1, FTL, RPL26, NDRG1, S100A6, ASPH, IFI27, RPL37A, B2M, TMSB4X, RPS12, RPS19,
PTGS2, HSP90AA1, TPT1, ENO1, RACK1, GBE1, RPS6, ITGA2, LMNA, RPS21, ATP1B1, RPS27, RPS8, SOX4, CALR, TPI1, ERRFI1, DCBLD2, RPS27A, LIMCH1, S100A10, RPL12, MRPS6, ITGA1, PLIN2,
RAI14, RPS3, RPL36, RPL9, RPLP1, NPM1, RPL31, P4HB, RPS29, RPL28, HSP90AB1, RPL11, SLC5A3, EIF1, IER3, BASP1, RPL18, P4HA1, NAP1L1, LOC112694756, RPL19, SFTPA2, ARL6IP1, IFI16, RPL34,
RPS16, IFI6, EFNA5, HLA-A, GNAS, AKAP12, RPS11, NUCKS1, RPL8, HMGA1, RPS24, RPL35A, H1-0, RPS23, RPLP2, IRF2BP2, ACTG1, HILPDA, TMEM165, RPL37, EXT1, SCD, PRRC2C, RPL38, RPS25
